# AB-63-HD20_0.01uM

Organism: Homo sapiens
Source: Harmonizome dataset NIBR DRUG-seq U2OS MoA Box Gene Expression Profiles
Set type: drug perturbation
Association: gene-drug perturbation associations by differential expression of gene following drug perturbation
Measurement: gene expression by RNA-seq

Dose=0.01uM, Milrinone, Phosphodiesterase III Inhibitors targeting PDE3A, PDE3B, ENPP3 (Novartis, 4197)

Increased expression (6):
ATOX1 MYL6 SH2D4B MAGED1 RPL37A CCT7

Decreased expression (1):
HNRNPD

Link: https://pubchem.ncbi.nlm.nih.gov/compound/4197
